# Pymt Stages Tumor Progression GSE76772 1

Organism: Mus musculus
Source: Enrichr library RNAseq Automatic GEO Signatures Mouse
Set type: genes differentially expressed between conditions of a GEO RNA-seq study

Up-regulated or higher (250):
Acsl4, Acss1, Actg1, Actn4, Adgrg6, Aftph, AIM1, Aldoc, Ano1, Anpep, Aopep, Appl2, Arfgef3, Arhgef38, Arhgef5, Ass1, Atp1a1, Atp6ap2, Atp6v1a, B4galt1, Bspry, Ca12, Calm2, Calr, Camsap3,
Canx, Cct4, Cd24a, Cdc42bpg, Cdc42se1, Cdkl5, Ceacam1, Celsr2, Chi3l1, Chka, Chmp4c, Clca3a2, Clcn3, Clint1, Cmas, Cmtm6, Col9a1, Coro2a, Cp, Cracr2b, Crispld2, Csn3, Cyb561, Dcaf4, Ddost,
Ddx3x, Dixdc1, Dock8, Duox1, Dusp7, Lbp, Eif4a-ps4, Elf5, Enpp3, Epcam, Eps8l2, Ergic2, Esrp1, Esyt3, Etnk1, Etv5, F11r, Fam20a, Fam234b, Fam3c, Fblim1, Fgd6, Flnb, Fmn1, Folr1,
Fosl2, Foxc1, Frrs1, Galnt10, Galnt3, Galnt7, Garem1, Gk5, Gm15500, Golph3, Hddc2, Hk1, Hnrnpk, Cpd, Hook1, Hsp90aa1, Hsp90b1, Hspa5, Iars1, Id2, Igf2r, Igfbp5, Ippk, Iqgap1, Irx1,
Irx2, Itpr3, Kcnn4, Kif21a, Klc3, Lcn2, Lig3, Lipa, Litaf, Lratd2, Mansc1, Map3k1, Map7, Mboat2, Mfsd6, Mib1, Mgat2, Mogs, Mpzl1, Myo1e, Myo5c, Nans, Nbea, Nbr1, Ndfip2,
Ndst1, Nfib, Noct, Npnt, Nucb2, P4hb, Padi2, Paip2b, Papss1, Pdia3, Pdia4, Pgm2l1, Plcg2, Plet1, Plpp2, Ppia, Ppp1cb, Prdx1, Ptpn18, Ptprf, Lars1, Ptprj, Pycr2, Qars1, Rab15, Rab3d,
Ralbp1, Rars1, Rasal1, Rassf3, Rbm47, Rhpn2, Rin2, Rassf4, Rnf145, Rpl10-ps3, Rpl11, Rpl13a, Rpl14, Rpl23, Rpl32, Rpl35, Rpl36al, Rpl7a, Rpl9, Rpn1, Rps14, Rps15a, Rps17, Rps24, Rps27l, Rps4x,
Rps6ka1, Rps7-ps3, Rrm1, S100a8, Sack1h, Sars1, Sat1, Scrg1, Sdcbp, Sec11c, Sec14l2, Sec23b, Secisbp2l, Serinc3, Serp1, Spp1, Sh3bgrl2, Shf, Shroom3, Shtn1, Skil, Slc26a2, Slc28a3, Slc29a1, Slc2a9,
Slc35a1, Slc35a3, Slc35b2, Slc35h1, Slc5a9, Snd1, Sorbs2, Spcs2, Spint2, Spns2, Sptbn2, Srp54b, Ssr2, St14, St6galnac6, Stk39, Stt3a, Surf4, Taf1d, Tceal9, Tcn2, Tfcp2l1, Tfrc, Tgfb3, Thop1,
Tmc5, Tmed2, Tmed9, Tmem63b, Tnfrsf11a, Tom1l1, Lcp1, Tpd52, Trabd, Tram1, Trf, Trib1, Trim33, Trps1, Ttc39a, Unc13b, Vps53, Vps54, Wfdc18, Wwc1, Xbp1, Zbtb10, Zfp395

Down-regulated or lower (250):
1600014C10Rik, Abca8a, Abca9, Abcc5, Abcc9, Abcd2, Ablim1, Acp5, Acsl1, Acss3, Acvr1c, Adam23, Adamts12, Adamts9, Adarb1, Adcy3, Adgrf5, Adipoq, Adipor2, Agmo, Ahcyl2, Ahnak, Aifm2, Alcam, Angptl2,
Ank2, Ankef1, Antxr1, Anxa5, Aox1, Aplp2, Aqp1, Aqp7, Por, Arhgap29, Arhgef10, Atp2b4, Axl, B3galt2, Bcam, Bnip3, C130074G19Rik, Ca3, Capn2, Cav1, Cav2, Cavin1, Cavin2, Ccdc80, Ccnd2,
Cd1d1, Cd47, Cd93, Cdh5, Cdk14, Cdo1, Cdon, Cds2, Cebpa, Ces1d, Chst15, Cidec, Clmp, Col15a1, Col6a3, Cped1, Crim1, Cxcl12, Dcn, Ddr2, Degs1, Dennd5b, Dgat2, Dlc1, Dnaaf9,
Dpt, Dpysl2, Dst, Ebf1, Ece1, Ehd2, Epas1, Epb41l2, Esam, Esr1, Esyt1, Fabp4, Fads3, Fat4, Fcgrt, Fgf2, Fgfr2, Fkbp9, Fli1, Fmo1, Fmo2, Fry, Fzd4, Ghr, Glb1l2,
Glul, Gnai1, Gpihbp1, Gprc5b, Gpt2, Grina, Gsn, Gstz1, H6pd, Heg1, Hip1, Hipk2, Hspg2, Htra1, Igf1, Igf1r, Igfbp4, Igfbp7, Il6st, Inf2, Itga1, Itga7, Itih5, Jag1, Jcad,
Kank2, Kctd12, Kdr, Kirrel1, Lama2, Lama4, Lamb1, Lamc1, Lgals1, Lgals12, Lifr, Lipe, Loxl1, Lpar1, Lpl, Lrp1, Ltbp4, Lum, Ly6c1, Maf, Man2a2, Marcks, Mcam, Mgll, Mmd,
Mme, Mmp19, Mmp2, Mpdz, Msrb3, Mxra8, Myh11, Mylk, Nav1, Net1, Nhsl2, Niban1, Nid1, Nrp1, Nrp2, Ntrk2, Palm, Pank3, Pcdh7, Pcdhgc3, Pcnx1, Pde2a, Pde3b, Pdgfra, Pear1,
Pecam1, Peli2, Pfkfb3, Phka2, Phldb1, Pitpnm2, Plcb1, Plce1, Plin1, Plin4, Plpp3, Pltp, Plxnd1, Pnpla2, Ppp2r5a, Prex2, Prkar2b, Prnp, Prrx1, Ptprb, Ptprd, Ptprm, Tns1, Qki, Rasa3,
Rbms2, Rbms3, Rgl1, Rgs5, Rnase4, S1pr1, Cd36, Scd1, Scn7a, Serpinh1, Sh3glb1, Sh3pxd2a, Shank3, Sik2, Slc1a5, Slc27a1, Slfn5, Snrk, Sorbs1, Sparc, Sptbn1, Ssh2, Syne2, Tacc1, Tbc1d16,
Tbc1d2b, Tcf4, Tek, Tgfbr3, Thra, Timp3, Tlcd4, Tmem120a, Tmem245, Tmod2, Tnip1, Tns2, Trim35, Tshz2, Ttc28, Ttyh2, Vim, Vwf, Ywhab, Zbtb20, Zcchc24, Zeb1, Zeb2, Zfhx4, Zhx3

Study: GSE76772
